Gene list: GSE80780 Beta2-vs-Beta4 Hs Islet
Species: Homo sapiens
Database: Enrichr library Diabetes Perturbations GEO 2022
Study: GSE80780
Set type: genes differentially expressed in disease samples or models against controls
Resource: https://appyters.maayanlab.cloud/#/Gene_Expression_T2D_Signatures

Up-regulated or higher (188):
MPV17L2, PRSS2, S100A1, OMD, LYZ, EVI2B, EMP3, CYP2D7, KNCN, BTN3A3, NAPRT, PLA2G1B, PLBD1, C1QB, HLA-DRB1, GPR119, CRHR1, ETV2, ZNF324B, ULBP3, PRSS1, PLS3, PRPS2, RHOC, ACP5,
PSAT1, WDR4, SERPINB2, REG1A, CXCR4, COL20A1, RGS1, SLC12A3, LGALS1, AS3MT, CLDN1, PCDHA12, FRMD4B, TEN1, ZNF30, ZNF284, SLC27A3, TGFBI, CELA3A, NEFH, CCL3, NYNRIN, REG1B, APOC1, PTGFR,
LCN2, PNLIPRP2, SPARC, AREG, PRRG2, PDSS1, KIF2C, ZNF792, ARL6IP6, RAET1G, LAPTM5, PNLIP, REG3A, INAFM1, TACSTD2, CTRL, SPDEF, CTRB1, SCTR, RIBC2, IFITM3, PCDHGA11, LPXN, CPA2, HNF1A,
HK2, PABPC5, IL10RA, AURKA, PDF, ENC1, MMP1, DISC1, PRSS3, REG3G, KLF5, XXYLT1, ANOS1, ZNF559-ZNF177, TRMT61A, TNFSF12-TNFSF13, KDM8, TCEA3, A2M, HSD17B8, PCDH20, CXCL8, CTRB2, EFNB2, PPY,
SERPING1, DIRAS2, CELA3B, ZNF2, AMY2A, PNLIPRP1, ANXA1, KDM4D, ZNF732, AZU1, TTI2, NAALADL1, KLK1, PLA2G7, CXCR5, GP2, CENPW, ZNF285, IFI44, FLG, SRGN, PTGER3, PIH1D2, TNIP2, NTHL1,
SCAND1, GABRA3, HLA-DPB1, APCDD1L, PRLHR, HLA-DPA1, GAL3ST4, CELA2A, RUMY1, HDAC10, TRIP6, SPSB2, ORC1, SLC4A11, CPA1, SH3RF2, SLC25A18, PSTPIP2, DNASE1L3, EMP1, GALNT4, POLR1E, TANC1, MKS1, RCE1,
LNP1, SPINK1, LY75-CD302, DCAF15, CXCL17, BASP1, PTPRE, GPR156, SULT1A4, FOXO3B, CAP2, S100A10, HLA-DRA, CLPS, ADORA2B, PTX3, TSPAN33, MYCL, CPB1, CITED1, CEL, IRF8, MROH6, LCT, CHRM4,
CYBB, CYP1B1, FNDC7, SERPINA3, MYC, IL1RN, HTR1F, ALOX5AP, ENDOG, MT1M, GPR37L1, PPP1R1B, ACTA1

Down-regulated or lower (187):
HSPE1-MOB4, TP53TG3D, CACNA2D4, MYH13, SLC9B1, HOMER3, UPP2, FHOD3, TCAP, CPNE6, LPAR4, CKMT2, ZPR1, MSX1, UPK1B, YIPF7, KIF15, ITGA1, CD163L1, MUC17, PPP1R3G, HEPACAM, SERPINA11, IGSF9, PPP4R4,
TSPAN18, NXF2, HSPG2, BATF2, KEL, COMMD3-BMI1, PTHLH, KCNJ3, MYO1A, IZUMO1, DPYD, MFSD6L, TRIML2, VWA3B, CBLN4, SLC17A7, TMPRSS11B, KIFC2, FGF18, RNF148, ROBO3, ANKRD53, EIF3CL, BTBD9, DMP1,
DMBT1, NRXN2, STRA6, OR11A1, TNFSF13B, MDGA1, SLC2A10, CMKLR1, TYMP, SMIM10L2A, RBAK-RBAKDN, THBS4, DNAH3, CD58, CADM3, ROR2, LOXHD1, AMIGO3, RASAL3, LPAR5, GP6, RFTN1, LGI2, GRIK3, CDH8,
MSANTD1, ZCCHC24, PCDH15, CBLN2, MEP1B, FCRL3, ALOX15B, ARAP2, COL11A2, INHBB, ACSBG2, FGF23, SBK1, SYN3, MUC16, GOLGA6A, HOXB13, PAX5, EFEMP1, CHRM5, CYP2D6, ELMO3, SOCS3, ALOX12B, NPIPB11,
GCG, SCAND3, KLHL4, HRC, CLCA1, GOLGA8F, SLC6A12, TBC1D3E, MPZL2, PPM1N, LRRIQ3, DPPA4, CLVS2, PLEKHG4B, ZNRF1, FAM81A, BMPR1B, MUC4, FOXN4, KCTD4, TRAIP, LHX4, RGS19, COL6A3, CDH5,
GPR55, DNAH8, CMTM2, CSF3R, SOST, ADGRD2, BCL6B, KCNJ15, ZNF177, SYT2, CD28, RHPN2, TBC1D3B, RAB43, PRRG3, PCDH9, TENM2, PCDHA7, SUSD5, MLPH, CFAP45, FANCA, LST1, FSTL5, ELAVL3,
GC, CD300LB, MEF2C, DUOXA1, ASPM, TP53TG3E, PSG2, MUC5AC, SH2D6, MUC12, PLEKHG1, GABBR2, AMHR2, PRKD1, PRRT2, ANKFN1, HK3, SKOR1, PARD6B, NEUROD2, FBF1, USP17L23, TM4SF4, LRRD1, NEFL,
CHRDL1, SLC35F1, SIK1, ATP8A2, DPP4, CALCA, USH2A, LRP1B, SPDYE6, ST8SIA2, PDE1A, NMUR2
